Gene list: BRD-A25736793_everolimus_MCF7_24_h_10_um
Species: Homo sapiens
Database: Harmonizome dataset LINCS L1000 CMAP Signatures of Differentially Expressed Genes for Small Molecules
Set type: small molecule perturbation
Association: gene-small molecule associations by differential expression of gene following small molecule perturbation
Measurement: gene expression by L1000 assay

Increased expression (59):
1060P11.3 AGR2 ASAH1 BCAM CADM1 CCNA1 CD9 CEP57 CLU CXCL12 CYP1B1 DDB2 DMTF1 DSP EGFR FST GALNT7 GOLGA8A GPNMB GSN H2AC25 H2BC21 HLA-DPA1 HLA-DQA1 IGKC
IGL ITGB5 KRT19 LPCAT1 LUM MAN2A1 MLPH MYC NMU PAN2 PAPSS2 PPL RBM47 RELN RTN2 SC5D SELENOP SH3YL1 SLC5A6 SORL1 SRD5A1 ST6GALNAC2 STOM TACSTD2 TENT4A
TFAP2B TP53 TRAPPC6A TSPAN13 TTC3 TUSC3 TXNIP UBE3B YPEL5

Decreased expression (42):
- ADH5 (alcohol dehydrogenase 5 (class III), chi polypeptide)
- BAG2 (BAG cochaperone 2)
- C6orf62 (chromosome 6 open reading frame 62)
- CALML4 (calmodulin like 4)
- CCDC86 (coiled-coil domain containing 86)
- CCT2 (chaperonin containing TCP1 subunit 2)
- COL1A2 (collagen type I alpha 2 chain)
- COL2A1 (collagen type II alpha 1 chain)
- CREG1 (cellular repressor of E1A stimulated genes 1)
- CXCL14 (C-X-C motif chemokine ligand 14)
- CYCS (cytochrome c, somatic)
- EIF5 (eukaryotic translation initiation factor 5)
- ENO1 (enolase 1)
- FADS1 (fatty acid desaturase 1)
- FADS2 (fatty acid desaturase 2)
- GEM (GTP binding protein overexpressed in skeletal muscle)
- GRWD1 (glutamate rich WD repeat containing 1)
- HOXC10 (homeobox C10)
- ID3 (inhibitor of DNA binding 3)
- ITGA6 (integrin subunit alpha 6)
- ITM2A (integral membrane protein 2A)
- LGALS1 (galectin 1)
- LMO4 (LIM domain only 4)
- MLF1 (myeloid leukemia factor 1)
- MUC4 (mucin 4, cell surface associated)
- NTRK2 (neurotrophic receptor tyrosine kinase 2)
- PIGB (phosphatidylinositol glycan anchor biosynthesis class B)
- PLK1 (polo like kinase 1)
- POSTN (periostin)
- PSMD13 (proteasome 26S subunit, non-ATPase 13)
- PSPH (phosphoserine phosphatase)
- RCAN2 (regulator of calcineurin 2)
- SCRG1 (stimulator of chondrogenesis 1)
- SDC2 (syndecan 2)
- SLC25A14 (solute carrier family 25 member 14)
- SLC33A1 (solute carrier family 33 member 1)
- SLC7A5 (solute carrier family 7 member 5)
- TCTN1 (tectonic family member 1)
- TPD52 (tumor protein D52)
- TRA2B (transformer 2 beta homolog)
- UBE2S (ubiquitin conjugating enzyme E2 S)
- VPS28 (VPS28 subunit of ESCRT-I)
